BCOR
Homo sapiens, Harmonizome dataset CM4AI KOLF21J CRISPRi Gene Perturbation Atlas

BCL6 corepressor. The protein encoded by this gene was identified as an interacting corepressor of BCL6, a POZ/zinc finger transcription repressor that is required for germinal center formation and may influence apoptosis. This protein selectively interacts with the POZ domain of BCL6, but not with eight other POZ proteins. Specific class I and II histone deacetylases (HDACs) have been shown to interact with this protein, which suggests a possible link between the two classes of HDACs. Several transcript variants encoding different isoforms have been found for this gene. A pseudogene of this gene is found on chromosome Y.[provided by RefSeq, Jun 2010] (NCBI Entrez Gene Database, 54880)

Set type: gene perturbation
Association: gene-gene perturbation associations by differential expression of gene A following perturbation of gene B
Measurement: gene expression by RNA-seq

Increased expression (213):
STRC, HLA-G, SAMD5, TMIGD3, TUBAL3, LYZL6, CCNI2, MOG, LYPD5, MMP3, TMEM229A, RGPD4, CDH5, ART1, SPMIP10, GOLGA8N, PDZRN4, NLRP2, AMN, TTC22, SHISA7, GPR12, NFAM1, RFPL2, AVPR2,
ASB18, CEP295NL, CELF3, TMEM176B, GLUD2, OR2B6, CCNB3, IL5RA, AMTN, SLC25A41, TRPV3, BSX, C1orf141, IRX1, NPR3, SNAI2, RNASE9, FAM161B, MRC1, TSHZ1, TAS2R13, DIO3, ATOH7, HIPK4, LRRIQ4,
DPPA3, GPR171, MEIKIN, SLC28A3, NLRP7, ENTHD1, SPMIP11, H3-5, SPEM1, DNAAF1, STMN4, PKD2L1, FCMR, ZNF441, GATA5, ALPG, CALHM5, CPNE8-AS1, CSP2, LOC124902436, MINDY4B, PRR23E, ODAPH, DEFB131B, RNF227,
KL, GDF6, GDF9, ISM2, TBX21, FFAR2, CD274, SRMS, TREM2, USP26, CTRC, REG3G, ACTL8, PNPLA1, IL1RN, C9, RASAL3, PRR18, KCNT1, IL4, C10orf67, SERPINA11, GSDMC, TAF7L, C16orf78,
SLC6A13, TRADD, F2RL2, SLC52A1, OAZ3, CYP2A6, PTGIR, ARR3, FATE1, GSTT2B, CERKL, SUPT20HL1, OR56A1, NOG, COX6A2, FAM209B, MUC13, SLC18A3, WNT1, GBX2, CNR2, CPN2, SERPINB8, PHGR1, CA5A,
SLC6A20, SYNGR4, ANKRD55, PRPH, CFAP47, PLA1A, RGCC, SEC14L3, MRLN, TFAP2A, ACKR1, PLGLB2, POTEJ, CD8A, TICAM1, SLC7A9, DUOXA1, C4BPA, HTR4, ALLC, NXF2, NXF3, MMP12, PRND, FNDC8,
BRDT, KCNK7, MBOAT4, SULT1A2, OR2A7, SHBG, NBAS, SCLY, DNAH8, TMEM267, SRRM4, SUCLG2, SP2, NELFCD, PDGFB, IL11, CORO6, PROKR1, ZNF469, PCDHA11, SLC14A1, CSMD3, CLTRN, KPNA1, DNAJC9,
TANGO2, THBS1, CENPO, NOTCH3, CHCHD6, RBM28, RRH, PLXDC2, FOXN4, DSC3, C1QTNF7, ELAVL4, MTHFD1, IGBP1, KCNK15, ZNF284, CYB5R2, SLC36A4, ZNF619, NFE2L1, C4orf46, SCAF11, LEMD3, HSD17B14, TMCC1,
AP3B1, TRERF1, ROMO1, ANKS1B, ISY1, NEMF, SLC25A37, FRA10AC1, GNGT1, ERAL1, GJC1, GOSR2, SLC1A1

Decreased expression (90):
STAB1, HPCAL4, PYDC1, WDR64, COL15A1, PGA5, LHX6, CD34, MS4A12, ZNF404, POU5F2, PADI3, ADAMTSL2, BTK, IMPG2, SHC4, ARHGAP15, CDKN2A, FLACC1, ZC3H11A, FAM167B, SPACDR, TMEM225B, RAD21L1, TNN,
KLK14, COL17A1, LYL1, CPA2, GABRR3, WDR4, PCDHGB7, EI24, ADAMTS14, RIOK2, MSR1, ARID5A, ZMAT1, SIRT4, TUBG2, MBD6, CCDC110, POGK, B3GALT5, CCP110, TRIP6, PMFBP1, POLR3GL, COL12A1, TMEM171,
CMTM1, GMFB, MRPL41, INMT, STAR, PDCD7, UQCRHL, FGF16, NOTCH2NLA, GNAS, NDUFAF7, DERA, YIPF2, BLOC1S3, CCNT2, HSF2BP, GSTM4, LSM12, VRK3, TTC21A, INKA1, ARHGEF25, AMIGO2, RASSF7, ACOXL,
GGA1, SALL1, HLTF, RAPGEF6, STEAP2, ZNF385C, KCTD18, UAP1, PFN1, NUDCD3, DAZL, SCUBE3, SLC11A2, ELP6, NDUFA3
